Organism: Mus musculus
Source: Enrichr library RNAseq Automatic GEO Signatures Mouse
Set type: genes differentially expressed between conditions of a GEO RNA-seq study

Up-regulated or higher (250):
2310022B05Rik 4933427D14Rik Abcc5 Abcd3 Abhd4 Abi2 Acot11 Acsf3 Actg2 Akr1e1 Aldh7a1 Angptl2 Ankrd12 Ankrd46 Anxa5 Apaf1 Arhgap31 Arhgef12 Atcay Atp9a B3gnt2 B4galnt4 Bag3 Baz1a Baz2b
BC021614 Bcl6 Btla Casp1 Casp3 Casp4 Cass4 Cbx6 Ccdc50 Cd200 Cd22 Cd27 Cd4 Cd99l2 Cdk5r1 Cdk6 Cdkn2c Cebpa Cep43 Ces2c Ces2d-ps Cfap157 Cisd1 Coro2b Crppa
Ctdsp2 Ctnnbip1 Cxcr4 Cxcr5 Cyth3 Dck Decr1 Dennd2d Dgkz Dhrs3 Dmwd Eea1 Egln3 Egr1 Egr2 Endod1 Ephx1 Ext1 Ezh2 Fam117b Fam234a Fas Fgf13 Fubp3 Fut8
Fyn Gabarapl1 Galm Gfpt1 Gjb2 Gltp Gm7334 Gna12 Gng2 Grn Hacd3 Hivep2 Hivep3 Hmces Hpcal1 Hspa4l Ift80 Ighm Ikzf2 Il6st Inpp5f Itga7 Izumo1r Jarid2 Jdp2
Kcnf1 Kcnn4 Mpp1 Klf8 Klhdc2 Ksr1 Lamp2 Ldlrad4 Ldlrap1 Lims1 Litaf Lnx2 Lrba Lrp10 Ly96 Magee1 Malt1 Map2k3 Map3k5 Marcksl1 Mast2 Matk Mboat7 Med7 Mid1ip1
Mims1 Mpp2 Mrps6 Mrtfb Msh6 Mtmr7 Naprt Natd1 Nf2 Nfatc1 Nfia Nr4a1 Nsd2 Nsg2 Nsmf Nt5e Ntrk3 Otud7b Pcbp4 Pdcd1 Pdk3 Pear1 Plekha8 Plekho1 Poglut2
Poglut3 Pou2af1 Prkca Psat1 Ptpn1 Ptpn11 Ptprs Ptrh1 Rab11fip3 Rapgef5 Raph1 Rbms2 Reep3 Rgs10 Rilpl2 Rnaset2a Rnf19a Rnf216 RP23-41B18.5 Ryk Ryr3 S100a11 S100a4 Sec14l1 Serinc5
Sgip1 Sh3bgrl Sh3rf1 Sik3 Slamf6 Slc22a15 Slc25a13 Slc25a24 Slc26a11 Slc29a1 Slc38a6 Slc41a1 Slc4a8 Slc5a3 Smap1 Smco4 Smim10l2a Spata13 Spsb1 St3gal2 St6galnac6 Stim2 Stk39 Stk40 Stx11
Stx6 Sufu Susd6 Synj2 Synpo Syt11 Tank Tbc1d4 Tcf7 Tiam1 Tigit Timp2 Tmbim1 Tmem131 Tmem65 Tmx4 Tnfaip8 Tnfsf11 Tnfsf8 Tox Tox2 Tpp1 Trav5-4 Trbv3 Trib1
Trim59 Trim8 Trp53inp1 Tspan5 Ttc3 Ttll12 Tubb2a Tubb2b Tubb3 Txlnb Ubash3b Usp33 Usp6nl Ybx3 Zap70 Zc3h12d Zdhhc2 Zfhx2 Zfp41 Zfp703 Zfp821 Zfp831 Zfp839 Zfpm1 Zwint

Down-regulated or lower (250):
4930453N24Rik, 4930486L24Rik, 4930523C07Rik, Abca1, Abcb1a, Abcg3, Abi3, Ccr9, Acoxl, Acsbg1, Acss2, Actn2, Ada, Adam8, Adgre5, Adgrg5, Anxa1, Aopep, Apobr, Apol7b, Appl1, Aqp3, Aqp9, Arl4c, Atp6v0d2,
Atp8a2, Atp8b4, B3galt5, Bach2, Bbs9, Bcl2l11, Cacnb3, Camk2g, Ccnd3, Ccnjl, Ccr2, Cd200r4, Cd7, Cd72, Cd93, Cdc42ep1, Cdk5rap3, Cish, Clnk, Cnr2, Cntn1, Coro2a, Crybg2, Csf2, Ctla2a,
Ctla2b, Ctsw, Cxcr6, Cyba, Cyp2d22, Cysltr1, Cyth4, D16Ertd472e, Dennd11, Deptor, Dkk3, Dnaaf11, Dnajc15, Dock5, Dok2, Dtx1, Dusp5, Edaradd, Eeig2, Emid1, Epsti1, Ero1a, Evc, F2r, F2rl2,
Fam184a, Fasl, Fbxl21, Fbxo17, Fbxo27, Fcrl2, Fgl2, Fhip1b, Flt3l, Galnt10, Garnl3, Gbp4, Gfi1, Glipr2, Gm4956, Gna15, Gngt2, Gpc1, Gpnmb, Gpr171, Gpr18, Gpr34, Gpr55, Grm4, Gvin3,
Gzma, H1f2, H2-K2, Hdhd5, Heatr9, Hemk2, Herc3, Hic1, Hid1, Id2, Ifi213, Igf2, Ikbkb, Il12rb1, Il18rap, Il4ra, Il7r, Irag1, Irak3, Itga1, Itga2, Itgae, Itgb3, Kctd12, Khdc1a,
Klf3, Klra3, Klrb1b, Klrb1c, Klrb1f, Klrc2, Klrc3, Klre1, Klrk1, Krt80, Lair1, Lcn4, Lrrc75b, Ly6g5b, Lypd6b, Lztfl1, Mapkapk3, Mef2a, Mgat4a, Mmp25, Mmp9, Mppe1, Myh15, Myl4, Nabp1,
Naga, Nck2, Nebl, Nmnat2, Nmur1, Npc2, Nr1d1, Nudt8, Oas2, Otulinl, Padi2, Pak6, Pcsk4, Pdlim4, Ggt1, Pik3ap1, Pik3ip1, Pik3r1, Pik3r5, Plcb2, Plcxd2, Plekhf1, Ppm1j, Ppp1r3b, Ppp1r9b,
Ppp3ca, Pros1, Prss32, Pvrig, Pxdc1, Rasl11b, Rbfa, Rbm24, Rbms1, Rcbtb2, Rell2, Rexo5, Rgs1, Rhoc, Riox2, Rnasel, Rnf166, Rnf19b, Rps6ka3, Rrad, Rras2, Rxra, Sc5d, Scart2, Scml4,
Sema4a, Septin11, Sesn1, Sgf29, Slamf7, Slc16a6, Slc20a1, Slc25a23, Slc27a6, Slc2a3, Slc35g1, Smpd5, Snai3, Sntb2, Soat2, Spef2, St3gal4, St3gal6, St6galnac3, Stk10, Sulf2, Sytl1, Tafa3, Tbc1d16, Tbkbp1,
Tent5a, Tex2, Tmem273, Tmem64, Tph1, Trat1, Trgc1, Trgc2, Trgj2, Trgv1, Trio, Txk, Uap1, Ubxn11, Usp20, Usp48, Ust, Vav3, Zbtb16, Zcchc24, Zfp1002, Zfp512, Zfp652, Zfp683, Znrf3

Gene list: Helper Progressively Differentiate Center GSE72568 1
Study: GSE72568
